BRD-A18328003_GDC-0980_HEPG2_24_h_3.33_um
Homo sapiens, Harmonizome dataset LINCS L1000 CMAP Signatures of Differentially Expressed Genes for Small Molecules

Set type: small molecule perturbation
Association: gene-small molecule associations by differential expression of gene following small molecule perturbation
Measurement: gene expression by L1000 assay

Increased expression (104):
- 1060P11.3
- ABCC3 (ATP binding cassette subfamily C member 3)
- ADGRF5 (adhesion G protein-coupled receptor F5)
- AGTR1 (angiotensin II receptor type 1)
- AHR (aryl hydrocarbon receptor)
- AHSG (alpha 2-HS glycoprotein)
- AKR1C1 (aldo-keto reductase family 1 member C1)
- AKR1C2 (aldo-keto reductase family 1 member C2)
- AKR1C3 (aldo-keto reductase family 1 member C3)
- ANKRD36B (ankyrin repeat domain 36B)
- ANXA4 (annexin A4)
- ATF4 (activating transcription factor 4)
- ATP10A (ATPase phospholipid transporting 10A (putative))
- ATP9A (ATPase phospholipid transporting 9A)
- BBX (BBX high mobility group box domain containing)
- BCL6 (BCL6 transcription repressor)
- BDH1 (3-hydroxybutyrate dehydrogenase 1)
- BPTF (bromodomain PHD finger transcription factor)
- CCDC68 (coiled-coil domain containing 68)
- CCN2 (cellular communication network factor 2)
- CDC42BPA (CDC42 binding protein kinase alpha)
- CEACAM1 (CEA cell adhesion molecule 1)
- CEACAM6 (CEA cell adhesion molecule 6)
- CLEC2B (C-type lectin domain family 2 member B)
- CP (ceruloplasmin)
- CPS1 (carbamoyl-phosphate synthase 1)
- CST1 (cystatin SN)
- DAB2 (DAB adaptor protein 2)
- DAPK1 (death associated protein kinase 1)
- DKK1 (dickkopf Wnt signaling pathway inhibitor 1)
- DNAJC6 (DnaJ heat shock protein family (Hsp40) member C6)
- DUSP6 (dual specificity phosphatase 6)
- EDN1 (endothelin 1)
- EFNA1 (ephrin A1)
- ENG (endoglin)
- EPAS1 (endothelial PAS domain protein 1)
- ERBB3 (erb-b2 receptor tyrosine kinase 3)
- FOXO4 (forkhead box O4)
- FST (follistatin)
- GAB2 (GRB2 associated binding protein 2)
- GALNT14 (polypeptide N-acetylgalactosaminyltransferase 14)
- GATA2 (GATA binding protein 2)
- GDPD5 (glycerophosphodiester phosphodiesterase domain containing 5)
- GNAI1 (G protein subunit alpha i1)
- GPX2 (glutathione peroxidase 2)
- GPX3 (glutathione peroxidase 3)
- HDGFL3 (HDGF like 3)
- HSD17B11 (hydroxysteroid 17-beta dehydrogenase 11)
- IGFBP1 (insulin like growth factor binding protein 1)
- INHBA (inhibin subunit beta A)
- IRS2 (insulin receptor substrate 2)
- ITGB4 (integrin subunit beta 4)
- ITGB5 (integrin subunit beta 5)
- JUP (junction plakoglobin)
- KLF9 (KLF transcription factor 9)
- KRT18 (keratin 18)
- LEPROT (leptin receptor overlapping transcript)
- LGALS8 (galectin 8)
- LRRFIP1 (LRR binding FLII interacting protein 1)
- LUC7L3 (LUC7 like 3 pre-mRNA splicing factor)
- MACF1 (microtubule actin crosslinking factor 1)
- MAFF (MAF bZIP transcription factor F)
- MICAL2 (microtubule associated monooxygenase, calponin and LIM domain containing 2)
- MN1 (MN1 proto-oncogene, transcriptional regulator)
- MPDZ (multiple PDZ domain crumbs cell polarity complex component)
- MTSS1 (MTSS I-BAR domain containing 1)
- NDRG1 (N-myc downstream regulated 1)
- NPIPB3 (nuclear pore complex interacting protein family member B3)
- NR4A2 (nuclear receptor subfamily 4 group A member 2)
- NRP1 (neuropilin 1)
- NT5E (5'-nucleotidase ecto)
- OPTN (optineurin)
- PCK1 (phosphoenolpyruvate carboxykinase 1)
- PDLIM5 (PDZ and LIM domain 5)
- PFKL (phosphofructokinase, liver type)
- PLCB4 (phospholipase C beta 4)
- PRAME (PRAME nuclear receptor transcriptional regulator)
- PTGER4 (prostaglandin E receptor 4)
- PTTG1IP (PTTG1 interacting protein)
- PXDC1 (PX domain containing 1)
- PXDN (peroxidasin)
- RAP2A (RAP2A, member of RAS oncogene family)
- RB1CC1 (RB1 inducible coiled-coil 1)
- RBKS (ribokinase)
- RBP4 (retinol binding protein 4)
- RIOK3 (RIO kinase 3)
- S100P (S100 calcium binding protein P)
- SLC38A2 (solute carrier family 38 member 2)
- SULF1 (sulfatase 1)
- SULT1A1 (sulfotransferase family 1A member 1)
- TAL1 (TAL bHLH transcription factor 1, erythroid differentiation factor)
- TFPI (tissue factor pathway inhibitor)
- TFPI2 (tissue factor pathway inhibitor 2)
- TGFBR2 (transforming growth factor beta receptor 2)
- TIMP3 (TIMP metallopeptidase inhibitor 3)
- TM4SF1 (transmembrane 4 L six family member 1)
- TM4SF4 (transmembrane 4 L six family member 4)
- TNS3 (tensin 3)
- TOX3 (TOX high mobility group box family member 3)
- TSPAN8 (tetraspanin 8)
- VNN1 (vanin 1)
- WT1 (WT1 transcription factor)
- ZMIZ1 (zinc finger MIZ-type containing 1)
- ZMYND8 (zinc finger MYND-type containing 8)

Decreased expression (90):
ZWINT, MYBL1, ABL1, CSTA, TUBB2A, HAT1, CCNA2, UCP2, IGHM, ACTG2, IGKC, CDK1, SUB1, TIAM1, TUBA4A, SNRNP25, PSPH, AURKA, MYBPC1, MGP, GMNN, BARD1, H2AX, BTG2, IGLV2-23,
TOP2A, COL3A1, EZH2, PRDX2, FABP5, EBP, IGFBP5, CPVL, MAD2L1, CSE1L, CADM1, DCN, PTN, MYCBP, RFC3, IGLJ3, RRM2, HILPDA, SLN, NAT1, GINS2, CCNE2, JCHAIN, LSM6, TMT1A,
BIRC5, NES, CCND2, EMP3, SFN, MELK, COL1A2, CDC6, UBE2C, CETN2, IGKV1-5, POLE2, S100A4, HMOX1, CDC25A, LUM, DTL, IMPA2, PNP, TNC, S100A7, PPP1R3C, DBF4, IGL, HSPB8,
FEN1, S100A2, CENPU, CEP15, ESPL1, FANCG, POU2AF1, CFD, COL1A1, RFC5, IGHD, MSMO1, DDIT4, ELOVL2, GINS1
